# GSE216273,GSE216292 0 V 7 PALBOCICLIB HUMAN

Organism: Homo sapiens
Source: Enrichr library RummaGEO DrugPerturbations 2025
Set type: genes differentially expressed after treatment with a drug or compound
Resource: https://rummageo.com/

Up-regulated or higher (884):
ABCA5, ABITRAM, ACADM, ACO1, ACP2, ACSS1, ACVR2A, ADAMTS10, ADAMTS20, ADAMTS4, ADAMTS5, ADCY5, AFMID, AGAP2, AGO4, AK4, AK9, AKAP7, ALG6, ALX1, AMBRA1, AMIGO2, AMN, AMOTL2, AMPH,
AMZ2, ANKEF1, ANKRD13C, ANKRD24, ANKS1A, ANTXR1, AP1AR, AP3B2, APBB3, APCDD1, APH1B, APPBP2, APPL2, ARFGAP2, ARHGAP1, ARHGAP27, ARHGAP39, ARHGEF2, ARHGEF25, ARK2C, ARL14EP, ARMCX2, ARPP21, ART5, ASB13,
ASMTL, ASPHD2, ATAT1, ATG13, ATG2A, ATP13A5, ATP1A4, ATP2A3, ATP6V1G2, ATXN7L3, ATXN7L3B, AUTS2, AVIL, AXIN2, B3GALT1, B3GALT2, B3GNT5, B4GALNT3, B4GALNT4, BACE2, BAIAP2, BBS1, BBS10, BBS2, BCAS3,
BCL11A, BCL11B, BECN1, BET1L, BICD1, BNIP3L, BPHL, BRME1, BRSK1, BSDC1, BTBD8, BTF3L4, C10orf53, C14orf132, C17orf100, C17orf75, C18orf32, C1orf198, C1orf216, C1orf52, C1QTNF4, C22orf31, C2orf68, C3orf80, CACNA1B,
CACNG7, CAVIN4, CBX1, CBX2, CBX8, CCDC127, CCDC163, CCDC88B, CCNG2, CD24, CD59, CD83, CD8A, CDIP1, CDK5RAP3, CDO1, CELF6, CEP112, CEP290, CEP95, CERKL, CFAP57, CHMP1B, CHRDL2, CHURC1,
CIAO1, CIART, CITED2, CLTCL1, CLVS2, CMBL, CMTM8, CNKSR3, CNTFR, CNTLN, COL25A1, COL4A2, COPG2, CPE, CPEB1, CPNE9, CPSF1, CPT1C, CPT2, CPXM1, CRB1, CREB3L4, CREBL2, CRTAC1, CRTAP,
CSNK1D, CSNK2A2, CTNND2, CTPS1, CTSO, CUEDC1, CUL9, CX3CR1, CYBC1, CYP26B1, CYP27C1, CYP4V2, CYTH2, CZIB, DCAF10, DCAF12L2, DCAF5, DCAKD, DCHS1, DCP1A, DCP1B, DDB1, DDX1, DDX25, DDX3Y,
DDX5, DEMA1, DENND6A, DGAT1, DGAT2, DGKE, DGKQ, DHDDS, DHX32, DHX35, DHX40, DIAPH2, DIPK1A, DLGAP2, DLGAP4, DLX4, DNAH9, DNAI4, DNAJB4, DNAJC4, DOK1, DOK5, DPH1, DPYSL4, DRC11,
DRG2, DTNBP1, DYNC1I2, DYRK1B, EBF2, EDARADD, EEF1G, EFNB3, EFS, EHMT2, EIF3F, EIF3H, EIF4B, ELAVL2, ELAVL4, ELMOD3, ELOVL2, ELP2, EMID1, ENGASE, ENO4, EPB41L2, EPHB6, EPM2AIP1, EPN2,
EPS8, ERCC2, ERCC3, ERICH2, ERN1, ERO1B, ERP27, ETAA1, ETNK1, EVI5, EVI5L, EXOC1, EYA2, F2R, FAHD2B, FAM110B, FAM117A, FAM117B, FAM162B, FAM171A1, FAM227B, FAM229A, FAM234B, FAM53C, FAM78B,
FANCL, FBXL2, FBXO10, FGF12, FHIP1A, FKBP7, FLVCR1, FMNL2, FNBP1L, FNDC4, FRMPD3, FRRS1L, FRS3, FSD1L, FXR2, FXYD1, GALNT12, GALNT15, GALNTL6, GBX2, GCC2, GDAP1L1, GDNF, GFPT1, GFRA1,
GFY, GKAP1, GKN1, GLI3, GLRA1, GLT1D1, GNG12, GNMT, GOLGA2, GOLGA7B, GPC2, GPC6, GPR137B, GPR139, GPR161, GRB10, GRIN2D, GRM1, GRM4, GRN, GRTP1, GSC2, GSTM1, GTF2H5, GTF2IRD2B,
H3-3B, HCN4, HEMK1, HES4, HEXD, HFM1, HGS, HNRNPA0, HOMER1, HOMER3, HOOK2, HPCA, HS3ST1, HS3ST4, HSD11B1L, HSF1, HSPA12A, HTR7, HYI, IFT140, IFT25, IGF2BP2, IGFBPL1, IGSF9, IKZF1,
ING4, INKA2, INO80B, IP6K3, IPO13, ISL2, ITGA4, ITPKC, ITPRID2, JPH1, KATNAL2, KCNA4, KCNB2, KCNG1, KCNIP1, KCNK2, KCNN2, KCNQ2, KCP, KCTD2, KCTD8, KDM4A, KDM5B, KHDRBS1, KIAA0319L,
KIF13A, KLC4, KLF14, KLHL12, KLHL24, KLHL35, KLHL7, KLKB1, KRTAP10-2, LAG3, LAMTOR3, LARP6, LDB2, LDHA, LDLRAD3, LDOC1, LGALS12, LHX2, LHX6, LHX8, LIMD2, LIMK2, LIPE, LLGL1, LMBR1L,
LMO7, LOX, LOXL1, LOXL2, LOXL3, LPL, LRIF1, LRIG1, LRP12, LRRC14, LRRC2, LRRC8D, LRRC9, LRRCC1, LRRN1, LSM14B, LTA4H, LYPD6, LYRM9, LYSMD4, MAF1, MAFK, MAGED4, MAGI2, MAP3K11,
MAP3K21, MAP4K4, MAP7D2, MAPK7, MAPK8, MAPK8IP3, MARCKSL1, MARK1, MBD1, MBTD1, MDK, MECR, MEIOC, MEIS1, MEN1, MEST, MEX3B, MEX3C, MFAP3L, MGAM, MIGA1, MKRN1, MKS1, MMD, MMD2,
MPG, MPPED1, MRAS, MTARC1, MTF2, MTFR1L, MTURN, MTX3, MVP, MXD4, MYOG, NAA40, NADSYN1, NAP1L3, NAPB, NATD1, NBAS, NBR1, NCAPG, NCBP2, NCK2, NCKAP5L, NEDD4L, NELL2, NEO1,
NEURL4, NEUROD1, NEUROD2, NEUROG2, NFE2L2, NFIL3, NHLH1, NHLH2, NHS, NICN1, NINL, NISCH, NKAIN3, NKX2-4, NLGN1, NLGN2, NLGN4X, NLGN4Y, NLK, NME7, NMRK1, NOG, NPW, NPY5R, NR0B1,
NT5DC1, NTN4, NUMBL, NXF1, NXN, OCLN, ODF2L, OR7D2, OSBPL9, OSCP1, OSR1, OXR1, PAAF1, PABPC1, PABPC5, PAGE1, PAPOLG, PAPSS1, PAQR3, PAQR7, PARD6G, PARP6, PAX1, PCDH8, PCED1A,
PCMTD2, PCP4L1, PCSK9, PDGFC, PDLIM1, PELI2, PELP1, PER1, PEX19, PEX5, PGGHG, PGM1, PHACTR1, PHACTR4, PHC2, PHF24, PHLDA3, PHOX2B, PIANP, PIK3C3, PIK3R3, PITPNA, PLA2G6, PLAAT1, PLAGL1,
PLCL2, PLCXD2, PLEKHA1, PLEKHG4, PLEKHM1, PLPP2, PLPP3, PLPPR1, PLSCR3, PLSCR5, PNMA2, PNMA3, PNMA6A, PNMA8A, POLI, POLR1E, POMGNT1, POTEA, POTEM, PPFIA2, PPIL6, PPM1N, PPP1R16A, PPP1R17, PPP1R1B,
PPP2R3A, PRDM8, PRKAR1B, PROCA1, PROK2, PRPF38A, PRPF40A, PRPF6, PRPH2, PRRT1, PRUNE1, PSEN2, PSTK, PTBP2, PTHLH, PTPN18, PUM1, PUS7L, PYROXD2, QRFPR, QSOX1, QTGAL, RAB32, RAB34, RAB40B,
RAB4A, RABL2A, RABL2B, RAI14, RAI2, RALGPS2, RAMP2, RAPGEFL1, RAPSN, RASA4, RASGRF2, RAVER2, RBBP4, RBCK1, RBFOX3, RBM11, RBM15B, RBM24, RBM5, RBM8A, RCN1, RCOR2, REC8, RECQL5, RELA,
RGCC, RHOBTB1, RHOT1, RIC8A, RIMKLA, RIOK3, RNF103-CHMP3, RNF11, RNF112, RNF122, RNF130, RNF138, RNF141, RNF157, RNF220, RNF227, RNF38, RPL5, RPL8, RPS4Y1, RPSA2, RRP15, RSAD1, RSBN1, RTKN,
RTN4RL2, RUSF1, RXRB, SAMTOR, SATB1, SATB2, SAXO6, SCN11A, SCRN3, SCRT2, SDCCAG8, SEMA4C, SEMA4F, SEMA6B, SEMA6D, SEPSECS, SERINC1, SERPINF1, SERPING1, SETDB1, SFPQ, SGCB, SGCD, SGSM2, SH2D2A,
SH3GL2, SH3RF3, SHARPIN, SHISA6, SHTN1, SIAH3, SIRT3, SIX2, SLAIN1, SLC16A2, SLC19A3, SLC1A1, SLC25A24, SLC25A37, SLC29A4, SLC35F1, SLC37A3, SLC38A7, SLC44A1, SLC45A4, SLC6A15, SLC9A9, SLCO5A1, SLIT2, SLITRK4,
SMARCA2, SMARCD1, SMARCD3, SMG6, SMIM14, SMIM8, SMTNL1, SMUG1, SMURF2, SNAPC3, SORCS3, SOX11, SPATA17, SPECC1, SPEF2, SPMIP4, SPOP, SRC, SRPX, SRR, SRSF11, SSBP3, ST3GAL1, ST6GAL2, ST6GALNAC5,
STAG3, STAMBP, STAT2, STAT3, STK32A, STRADA, STUM, STX12, STX1A, STX1B, STX3, SULT1C4, SULT4A1, SUPT3H, SWT1, SYCP2, SYMPK, SYNGR4, SYT17, SYT4, TAFA3, TAX1BP1, TBC1D20, TBC1D3L, TBCD,
TBCK, TBKBP1, TBL1Y, TBX1, TCEANC2, TCN2, TELO2, TEPSIN, TFDP2, TGFBR1, TGIF2, THBS4, THSD7B, TIA1, TIGD1, TIGD2, TLL1, TMEM150A, TMEM164, TMEM177, TMEM179, TMEM192, TMEM196, TMEM200C, TMEM54,
TMEM59, TMEM8B, TMEM94, TMPRSS4, TMSB15B, TMSB15C, TMSB4X, TMTC4, TNFRSF10B, TNFRSF11A, TNFRSF13C, TOLLIP, TOMM20, TP53INP1, TPGS1, TRIM28, TRIM44, TRIM62, TRIM71, TRMT9B, TRPC4AP, TRPV6, TSLP, TSNARE1, TSPAN17,
TSPAN31, TSPAN5, TSPAN6, TSPYL1, TSPYL4, TTC39B, TTLL1, TVP23B, UBE2E2, UBE2L6, UBE2R2, UCN, UGT8, ULBP1, ULK1, ULK2, UNC5D, USP11, USP19, USP20, USP22, USP33, USP46, USP5, USP9Y,
UTY, VANGL2, VASH2, VEZF1, VILL, VPS16, VPS4B, VRK3, VSTM2A, VWA5B2, VWCE, WBP1, WDR45B, WDR48, WDR83, WDR91, WDTC1, WIPI1, WNK4, WNT10B, WWC3, XAGE1A, YES1, YIPF1, YPEL4,
ZBED1, ZBED5, ZBTB12, ZBTB17, ZBTB18, ZBTB47, ZBTB5, ZC3H8, ZCCHC7, ZER1, ZFP14, ZFP64, ZFPM1, ZFTA, ZFTRAF1, ZFY, ZIC1, ZIC3, ZIC4, ZNF16, ZNF18, ZNF195, ZNF250, ZNF251, ZNF286A,
ZNF287, ZNF311, ZNF324, ZNF345, ZNF362, ZNF365, ZNF367, ZNF397, ZNF415, ZNF419, ZNF512, ZNF514, ZNF517, ZNF554, ZNF558, ZNF574, ZNF579, ZNF627, ZNF644, ZNF697, ZNF703, ZNF71, ZNF740, ZNF747, ZNF783,
ZNF785, ZNF835, ZNF853, ZRANB2, ZSCAN18, ZSCAN2, ZSWIM4, ZSWIM5, ZYG11A

Down-regulated or lower (1623):
AARS1 AASS AATF ABCA12 ABCB1 ABCB6 ABCB8 ABCB9 ABCD2 ABHD12 ACAD9 ACAP2 ACE ACKR4 ACP3 ACSF3 ACTN1 ACTN4 ADAM12 ADAM17 ADAM9 ADAMTS1 ADAMTS19 ADAMTS3 ADAT1
ADCY8 ADGRE5 ADGRG2 ADGRG5 ADPRH ADRA2C ADRB2 ADRM1 AGFG1 AGFG2 AGMAT AGPAT3 AGPAT5 AIFM1 AIFM2 AKAP4 AKAP5 AKR1C3 ALDH4A1 ALG9 ALKBH8 AMMECR1 ANAPC5 ANKRD11 ANKRD44
ANLN ANO1 ANP32B ANP32E ANXA5 ANXA7 AP1G1 AP2M1 AP3B1 APEX2 APLNR APOBEC3B APOBEC3C APOBEC3G APOC1 APOL2 APRT AQP10 ARAF ARCN1 ARF6 ARHGAP10 ARHGAP11A ARHGAP19 ARHGAP26
ARHGEF12 ARHGEF16 ARHGEF28 ARHGEF39 ARHGEF40 ARHGEF6 ARID5B ARL4C ARL6 ARL9 ARMC1 ARPC1B ARPC2 ARPC5L ARSK ASF1B ASIC2 ASL ASPM ASXL2 ATAD2 ATAD3A ATAD3B ATF3 ATG16L1
ATG3 ATG9A ATL2 ATP1B3 ATP2C1 ATP6V0A2 ATP6V1C2 AURKA AURKAIP1 AURKB AVEN AXL B2M B3GALT6 B3GNT2 B4GALT1 B4GALT6 BAG3 BAHD1 BAK1 BANP BARD1 BCAP29 BCAR1 BCAR3
BCHE BCL2L13 BCL6B BCL9L BCS1L BDKRB2 BGN BIRC2 BLM BMPR1B BNIP2 BRAT1 BRI3BP BRIP1 BSCL2 BUB1 BUB1B BUD13 BZW1 C11orf24 C13orf46 C16orf86 C1GALT1C1L C1orf105 C1orf159
C1orf174 C1QTNF6 C1RL C21orf58 C2CD2L C2orf69 C3AR1 C5orf22 CABP1 CACNA2D3 CACUL1 CADM1 CALHM2 CALHM5 CALU CAPN15 CARNMT1 CASP2 CASP3 CBFB CBL CBR1 CBX6 CCDC134 CCDC32
CCDC33 CCDC71L CCDC74A CCDC80 CCDC9B CCNA2 CCNB1 CCNB2 CCNB3 CCNC CCND3 CCNE2 CCNF CCNH CCNYL1 CCP110 CCPG1 CD164 CD200R1 CD320 CD40 CD44 CD55 CDC14A CDC20
CDC25A CDC25B CDC25C CDC42EP1 CDC45 CDC6 CDCA2 CDCA3 CDCA4 CDCA5 CDCA8 CDK1 CDK11A CDK11B CDK2 CDK8 CDKN2C CDKN3 CDR2 CDT1 CDYL CEBPG CENPA CENPB CENPE
CENPH CENPI CENPK CENPL CENPM CENPN CENPO CENPP CENPU CENPW CEP15 CEP152 CEP43 CEP55 CEP97 CEPT1 CERT1 CFAP45 CFAP47 CFAP73 CFLAR CHAF1A CHAF1B CHCHD3 CHEK1
CHLSN CHMP1A CHORDC1 CHPF CHPF2 CHST11 CHST14 CHST15 CHST3 CHSY1 CHTF18 CHUK CIP2A CISD3 CKAP2 CKAP2L CKS2 CLEC14A CLIC1 CLIC4 CLN6 CLPB CLSPN CLTB CMC2
CMKLR1 CMPK2 CNOT6L CNOT7 CNOT9 COG4 COG5 COL21A1 COL22A1 COL27A1 COLEC11 COLGALT1 COPS5 COPS7A COPS7B COPS8 COQ2 COQ7 CORO1C COTL1 COX18 CPAMD8 CPNE7 CPNE8 CPSF2
CPSF3 CPZ CREB3L2 CRH CRIP2 CRIP3 CRISPLD1 CRISPLD2 CRYBB3 CSRP1 CST7 CTBP2 CTNNAL1 CTSB CTSV CTU2 CUL5 CWF19L2 CX3CL1 CXCL10 CYB561 CYB5B CYBA DARS2 DCBLD1
DCK DCLRE1A DCPS DCUN1D1 DCUN1D3 DCUN1D4 DCUN1D5 DDIAS DDIT4L DDX10 DDX19A DDX39A DDX46 DDX6 DDX60L DEF8 DEK DEPDC1 DEPDC1B DEPTOR DEUP1 DGKK DHDDS DHFR DHX37
DHX38 DIAPH1 DIAPH3 DLAT DLG1 DLGAP5 DNA2 DNAAF5 DNAH2 DNAJA3 DNAJB11 DNAJB12 DNAJC11 DNAJC9 DNALI1 DNM2 DNMT1 DOHH DOK4 DOLK DOLPP1 DONSON DOT1L DPAGT1 DPH6
DPM2 DPP8 DPP9 DPY19L1 DPYS DRC4 DSCC1 DSN1 DSTN DTYMK DUS3L DUT DYNC1I1 DYNC2I2 DYRK4 E2F2 E2F7 E2F8 E4F1 ECE1 ECT2 EDEM1 EDIL3 EEF1AKMT4-ECE2 EEF2K
EEIG1 EFCAB14 EFHC2 EFNB1 EGFR EHD2 EHD4 EI24 EIF1AD EIF2AK4 EIF2S1 EIF4H EIF5A2 ELMO1 ELOVL1 EMC4 EMC7 EMC8 EMILIN1 EML4 EML6 ENDOD1 ENDOG ENG ENOPH1
ENOSF1 ENPP4 EOGT EPHA5 ERCC6L ERLIN1 ERLN ERO1A ERP44 ERVMER34-1 ESCO2 ESPL1 ESYT1 ETF1 ETV4 ETV5 EXO1 EXOSC6 EXOSC8 EXOSC9 EXTL3 EYA4 FAABTP FADD FAM107B
FAM111B FAM120A FAM120C FAM124B FAM167A FAM174C FAM222A FAM50B FANCD2 FANCG FANCI FARSB FAXDC2 FBXL3 FBXO45 FBXO5 FBXO8 FBXW5 FDX2 FEN1 FERMT2 FES FEV FFAR3 FGF1
FGF20 FGL1 FHAD1 FHOD1 FIBIN FIGNL1 FIRRM FLT1 FNBP1 FNDC3A FOSL2 FOXC1 FOXF1 FOXJ2 FOXM1 FSHR FUCA2 FURIN FYRD1 FZD5 G2E3 GABARAPL1 GABPB1 GABRA4 GADD45B
GALNT6 GAN GANC GARS1 GAS2L3 GATA2 GATA4 GATA5 GATA6 GATAD2A GBA1 GBE1 GBGT1 GEN1 GFM1 GGH GHITM GINS1 GINS2 GJD2 GK GLMP GLO1 GLS2 GMNN
GMPS GNA11 GNB1 GNPDA1 GNPNAT1 GPAM GPATCH11 GPM6B GPR108 GPR158 GPR180 GPR22 GRAMD1B GRAMD4 GRID1 GRIP2 GSPT1 GSPT2 GSR GSTT2B GTF3C5 GTSE1 GUCY1A1 H2AC19 H2AJ
H2AX H2AZ2 H2BC12 H2BC4 H2BC5 H3-7 HABP2 HACD2 HAPLN1 HAS2 HAUS2 HAUS8 HBS1L HCN1 HDAC4 HDAC9 HELLS HEY1 HIRA HIRIP3 HJURP HLA-A HLA-B HLA-C HMBOX1
HMBS HMGN5 HMMR HMOX2 HNRNPA2B1 HOMER2 HOOK3 HOXC11 HOXC13 HOXC5 HOXC6 HOXC8 HOXC9 HPCAL1 HPRT1 HPS3 HRNR HS6ST1 HS6ST3 HSFX1 HSPA14 HSPA1A HSPA2 HSPA8 HSPB7
HSPB8 HTATIP2 HTR2C HTR3B HTR4 HUS1 HYOU1 IARS1 ICAM2 ICMT ICOSLG IDE IDH3A IDH3G IFNAR1 IGFBP3 IGSF9B IKBKB IL13RA2 IL15RA IL1R1 IL20RA IL2RB IL6ST IMPDH1
INO80 INSYN2B INTS11 IPO11 IPO4 IQGAP1 IQGAP3 IRAK1 IRF2 IRS2 IRX6 ISLR ISOC1 IST1 ITCH ITGA11 ITGA6 ITGA8 ITGB1BP1 ITGB5 ITM2A ITPA ITPK1 ITPR1 ITSN2
JAM3 JAZF1 JMJD8 JPT2 KANK2 KARS1 KATNBL1 KAZALD1 KBTBD7 KCNA3 KCNAB1 KCND3 KCNH2 KCNH5 KCNH8 KCNJ8 KCNT1 KCTD9 KDELR2 KDELR3 KIAA1671 KIF11 KIF14 KIF15 KIF18A
KIF18B KIF20A KIF20B KIF22 KIF23 KIF26B KIF2C KIF4A KIF5B KIFC1 KIFC3 KLF11 KLF6 KLHDC4 KNL1 KNSTRN KNTC1 KPNA2 KRABD3 KRT10 KRT19 KRT8 KTN1 L2HGDH LAMP1
LAMP2 LAMP5 LARP4B LASP1NB LBR LCLAT1 LCN1 LCN9 LDAH LDHD LENG9 LEO1 LGALS1 LGR5 LHFPL2 LIN28B LIN9 LMNA LMNB1 LMO2 LNX2 LOC102723407 LOC112694756 LONP1 LONRF2
LPCAT1 LPCAT2 LPIN1 LRIG1 LRP11 LRP12 LRPAP1 LRR1 LRRC34 LRRC57 LRRC63 LRRC8A LRRFIP1 LRRN3 LUC7L2 LUM LYL1 LYN LYSMD3 MAD2L1 MAGEB16 MAGED1 MAGEH1 MAGT1 MAK16
MAN1A1 MAP10 MAP2K1 MAP3K1 MAP7 MAP9 MAPK1IP1L MAPK9 MARS2 MAST4 MASTL MBD4 MBNL1 MBNL3 MBOAT2 MBTPS1 MC1R MCM10 MCM3 MCM4 MCM5 MCM7 MCM8 MCTP2 MED22
MEIS2 MELK MEMO1 METTL2B METTL3 MFN1 MGA MGAT4C MGST2 MICAL2 MICOS10 MICOS10-NBL1 MIDEAS MINAR1 MIPEP MIURF MKI67 MLEC MLH3 MMP14 MMP2 MMS22L MND1 MOB1B MOB4
MOGAT2 MOK MON1B MORF4L1 MOV10 MPC1 MPHOSPH6 MPHOSPH9 MPZ MPZL1 MRAP2 MRE11 MRI1 MRPL18 MRPL20 MRPS2 MSANTD2 MSANTD3 MSL3B MT2A MTAP MTDH MTFP1 MTHFD1 MTHFD1L
MTMR10 MTMR2 MTO1 MTRR MTSS2 MTUS1 MTUS2 MUS81 MVD MYBL2 MYH9 MYO19 MYO1B MYO5A MZT1 NAA25 NAA30 NAA50 NAAA NACC1 NADK NAE1 NAGA NALF1 NAMPT
NANP NANS NAP1L2 NBPF10 NCAPD2 NCAPD3 NCAPG NCAPG2 NCAPH NCAPH2 NCLN NCOA7 NDC80 NDE1 NDN NDP NDRG2 NDUFA6 NDUFAF1 NECTIN1 NECTIN2 NEFH NEFM NEIL3 NEK2
NF2 NFATC2IP NFATC4 NFKB1 NFKBIB NKAPD1 NLRC5 NLRX1 NMRAL1 NNT NOC2L NOCT NOL10 NOL12 NOVA1 NOX3 NPAT NPPC NPR2 NPY2R NQO2 NR2C2AP NRCAM NRG2 NRGN
NSG2 NSMCE3 NT5C1A NT5E NUCKS1 NUDT21 NUF2 NUMB NUP155 NUP188 NUP205 NUP50 NUP58 NUP62 NUP93 NUSAP1 NXT2 OAF OAS1 OAS3 ODAM OGFOD1 OIP5 OPRM1 ORAI1
OSBPL3 OSBPL6 OSTF1 OTULINL OXCT1 P2RX6 P2RX7 P2RY6 PABIR1 PABIR2 PABPC4L PAF1 PAFAH1B2 PALS1 PALS2 PAQR4 PAQR8 PARP14 PARP2 PARPBP PARVB PAXIP1 PBK PBX3 PCDH1
PCDH10 PCDH7 PCDH9 PCDHA1 PCDHA10 PCDHA11 PCDHA2 PCDHAC2 PCDHB15 PCDHB16 PCDHB2 PCDHB5 PCDHB6 PCDHB8 PCDHGB7 PCDHGC3 PCGF6 PCLAF PCM1 PCNA PCOLCE PCSK7 PCYOX1L PCYT1A PDAP1
PDCD1 PDE1C PDIA3 PDIA4 PDIA6 PDLIM3 PDLIM5 PDP2 PDSS2 PDXK PDZD2 PDZRN3 PEA15 PEAR1 PGM2 PGP PHF13 PHF19 PHF6 PHGDH PHKB PHTF2 PHYHIPL PI15 PI4K2B
PIGA PIGQ PIGW PIK3R1 PISD PITPNB PKD1L1 PKHD1 PKMYT1 PLAAT3 PLAT PLCD4 PLCXD3 PLIN4 PLK1 PLK2 PLK4 PLOD3 PLS3 PM20D2 PMCH POC5 POGLUT3 POLA2 POLD3
POLE2 POLGARF POLH POLK POLR1F POLR1G POLR2C POMT2 PON2 POP7 PPCDC PPM1B PPM1G PPP1CA PPP1CB PPP1CC PPP1R13B PPP1R16B PPP1R9A PPP2R2A PPP2R5A PPP2R5C PPP4R3A PPP6R1 PPP6R3
PPWD1 PPY PRAME PRC1 PRCP PRDX4 PREB PRICKLE1 PRIM1 PRIMA1 PRKAR2B PRLHR PRMT2IP PROC PRPF4 PRPH2 PRPS1L1 PRPS2 PRR11 PRR23D2 PRR29 PRRT4 PRSS12 PRSS3 PRUNE2
PSAT1 PSMA7 PSMB8 PSMC2 PSMC3IP PSMD1 PSMD3 PSMD5 PSMD6 PSMD7 PSPH PTBP1 PTBP3 PTGER2 PTGES2 PTGR1 PTGS1 PTN PTPRA PTS PTX4 PUM2 PUS1 PUS3 PUSL1
PVR PXDN QDPR QPCT RAB10 RAB14 RAB18 RAB1B RAB27A RAB33B RAB35 RAB36 RAB39A RAB5C RAB7A RAB8A RAB9A RABL3 RABL6 RAC2 RACGAP1 RAD18 RAD23A RAD23B RAD51
RAD51AP1 RAD51C RAD51D RAD54L RANBP1 RANBP3 RANGAP1 RASA3 RASD2 RASEF RASL10B RASL12 RB1 RB1CC1 RBBP7 RBBP8 RBL1 RBM25 RBM28 RBM7 RBP1 RBPMS2 RCCD1 RCOR1 RD3
RDH14 REEP4 REEP5 RELL1 RELT RER1 RET REXO1 REXO2 RFC2 RFC4 RFC5 RFWD3 RFX2 RGL4 RGS16 RGS5 RGS8 RHBDF2 RHOB RHOBTB2 RIMS2 RINT1 RIOX1 RITA1
RLIG1 RMDN3 RNASEH1 RNASEH2C RNF10 RNF14 RNF144A RNF168 RNF214 RNF26 RNF34 RNF4 RNPEP RORA RPA3 RPAP1 RPE RPH3A RPN1 RPP25 RPUSD1 RRAD RRM1 RRM2 RRP36
RTEL1 RTL5 RTN4IP1 RUMY1 RUMY2 RUMY4 RUVBL1 S100A10 S100A11 S100A13 S100A6 S1PR3 SACK1D SACK1G SAFB2 SAPCD2 SAR1B SASS6 SBDS SC5D SCAMP2 SCARA3 SCARB1 SCFD2 SCG2
SCG5 SCLY SDC1 SDC4 SDF4 SDHD SDSL SEC14L2 SEC14L3 SEC23A SEC61A1 SELENOI SEMA3D SEMA3E SEPTIN10 SEPTIN14 SEPTIN2 SERPINB6 SERPINE1 SETD3 SF3B3 SFI1 SFMBT2 SFSWAP SFXN1
SGCZ SGK1 SGMS1 SGO1 SGO2 SH2B3 SH3BGRL SH3GL1 SH3RF1 SH3TC1 SHC3 SHCBP1 SHLD2 SHROOM1 SHROOM4 SIAE SIPA1L1 SIRAL1 SIVA1 SKA1 SKA3 SLBP SLC10A7 SLC12A2 SLC12A4
SLC12A8 SLC18A1 SLC19A1 SLC19A2 SLC1A5 SLC20A1 SLC20A2 SLC25A10 SLC25A13 SLC25A15 SLC25A21 SLC27A4 SLC27A6 SLC2A12 SLC2A8 SLC30A5 SLC31A1 SLC35A4 SLC35F6 SLC39A14 SLC3A2 SLC46A3 SLC4A1AP SLC4A2 SLC5A6
SLC6A19 SLC71A2 SLC7A1 SLC7A5 SLC7A8 SLCO4A1 SLF1 SLF2 SLITRK6 SMC6 SMCO4 SMIM44 SMTNL2 SNAP23 SNRNP25 SNRPA1 SNTB2 SNX1 SNX16 SNX3 SNX5 SNX7 SNX8 SOAT1 SOAT2
SOCS6 SOHLH1 SOS1 SOST SOSTDC1 SPA17 SPAG5 SPAG6 SPATA33 SPC24 SPC25 SPG7 SPIN3 SPIN4 SPINK5 SPPL2A SPRED2 SPRY2 SPRY4 SRD5A1 SRGAP1 SRGAP2B SRP54 SRPRA SRPRB
SRRM1 SSBP2 SSTR1 SSU72 SSUH2 ST20-MTHFS ST3GAL4 ST3GAL6 STC2 STIL STK10 STK17B STK24 STK39 STOM STRA6 STT3A STXBP5 SUCLA2 SUCLG2 SURF4 SUSD3 SUV39H1 SVIL SYNE3
SYNJ2 SYNM SYNPO2 SYPL1 SYT9 SZRD1 TACC1 TACC3 TAF1B TAF1C TAF6 TAGLN2 TANK TAOK2 TARBP2 TBC1D3G TBC1D4 TBCCD1 TBK1 TCEA1 TCF19 TCF25 TCF7 TCF7L2 TCHH
TDRD1 TEDC1 TEP1 TEX15 TFAP2B TFDP1 TFPI2 TGFBI TGFBR2 THAP10 THAP4 THEM4 THOC5 THOP1 THSD7A THY1 TIAL1 TICRR TIGAR TIGD7 TIMM13 TIMM23 TIMM44 TIMP1 TIPIN
TIRAP TJP2 TK1 TLCD5 TLR4 TLX1 TM4SF4 TM6SF2 TMBIM1 TMED10 TMED3 TMED7 TMED9 TMEM123 TMEM132E TMEM165 TMEM178B TMEM185B TMEM204 TMEM209 TMEM214 TMEM50B TMEM51 TMEM87A TMEM87B
TMOD1 TMOD3 TMPO TMT1A TMTC1 TMX1 TNFRSF10A TNPO3 TOMM34 TOP2A TOPBP1 TOR1A TOR1AIP2 TPM4 TPST2 TPX2 TRAPPC12 TRAPPC13 TRIB2 TRIM14 TRIM21 TRIM24 TRIM29 TRIM55 TRIM56
TRIM59 TRIM61 TRIM8 TRIP10 TRIP13 TRMT10A TRMT2A TRMT6 TRMU TROAP TRPA1 TSC22D4 TSHZ2 TSLIG3A TSLIG3B TSPAN8 TSPYL5 TTC8 TTK TTLL12 TUBB6 TUBG1 TUBGCP3 TUBGCP5 TXNDC5
TXNL4B TXNRD2 TYMS TYRO3 UAP1L1 UBA3 UBA5 UBE2A UBE2C UBE2G2 UBE2J2 UBE2L3 UBE2T UBE3A UBE3C UBE4A UBIAD1 UBL3 UBR7 UBXN10 UBXN2A UBXN8 UCK1 UFD1 UGCG
UHRF1 UHRF2 UNC119B UNC5C UNKL UPF1 URGCP USP21 USP28 USP32 USP37 USP38 UVRAG UXT VAMP3 VASN VDAC1 VEGFA VGF VPS26A VPS26B VPS29 VPS37A VSIG10 VSIG2
WARS1 WDHD1 WDR20 WDR35 WDR4 WDR5 WDR62 WDR76 WDR90 WEE1 WNT6 WSB2 WT1 WWC2 XBP1 XK XPO6 XRCC5 XYLT1 YWHAH YWHAQ ZBTB1 ZBTB11 ZBTB38 ZC3H12A
ZC3H18 ZC3HAV1 ZCCHC14 ZDHHC2 ZDHHC20 ZDHHC6 ZDHHC7 ZFP1 ZFP3 ZFP92 ZFYVE16 ZMYND8 ZNF106 ZNF114 ZNF135 ZNF202 ZNF208 ZNF239 ZNF257 ZNF274 ZNF354C ZNF367 ZNF439 ZNF454 ZNF518B
ZNF544 ZNF560 ZNF626 ZNF676 ZNF718 ZNF723 ZNF726 ZNF727 ZNF728 ZNF729 ZNF730 ZNF732 ZNF736 ZNF770 ZNF792 ZNF823 ZNF85 ZNF850 ZNF90 ZW10 ZWILCH ZWINT ZXDA

Study: GSE216273, GSE216292
